Set: GSE248858 5 V 2 TCPOBOP MOUSE
Species: Mus musculus
Database: Enrichr library RummaGEO DrugPerturbations 2025
Study: GSE248858
Set type: genes differentially expressed after treatment with a drug or compound
Resource: https://rummageo.com/

Up-regulated or higher (300):
2900026A02Rik, Abcc3, Abcc4, Ablim1, Adam11, Adamtsl1, Adamtsl2, Agl, Alas2, Aldoa, Ambra1, Amn1, Amot, Ankfy1, Ankrd27, Anxa2, Aox1, Arhgap22, Arhgap36, Arhgef12, Arhgef7, Arl8a, Atg16l2, AU040320, Bahd1,
Birc5, Bmp8b, Bpifa1, Btbd2, C2cd2l, C2cd4d, C6, Calhm5, Capns1, Caskin2, Catsperd, Cblc, Cbln3, Cbx7, Ccdc120, Ccl22, Ccr2, Cd14, Cdh9, Cdk18, Cdrt4, Celsr3, Cep170, Cep70, Cfap47,
Cfap54, Cib3, Clcf1, Clip2, Clstn3, Cnih2, Col16a1, Col1a1, Col3a1, Col5a3, Copa, Coq7, Cox15, Cox19, Cpeb1, Csmd1, Ctsg, Cyfip2, Cys1, Dapk2, Dclre1c, Dhx9, Dio1, Dlgap2, Dll4,
Dnai2, Dock8, Duox1, Dusp8, Ebf4, Eepd1, Efcab3, Efnb2, Elovl3, Enpp3, Ephb2, Ephx1, Epn1, Erbb3, Erc2, Ercc3, Exosc8, Faap100, Fam110c, Fam114a1, Fam171a1, Fez2, Fitm1, Flnb, Fmnl2,
Fndc5, Furin, Fxyd5, Fyb2, Fzd10, Fzd8, Gadd45a, Gadd45b, Galnt15, Gas2l1, Gdf15, Glipr1, Gna14, Gp9, Grin2d, Hook2, Hspb6, Hunk, Idua, Igsf1, Ikbke, Inf2, Jag2, Jun, Kcnj2,
Kcnj3, Kics2, Klhl1, Ky, Lamp5, Lcn2, Ldhd, Lgals3, Lonp1, Lratd1, Mad1l1, Gck, Map9, Mapre3, Mast2, Mcoln1, Mctp2, Meig1, Mesp1, Mical1, Atr, Mmp12, MMP23B, Mmp24, Mnt,
Mvp, Myef2, Myo15b, Myo18a, Myo9b, Nalf2, Ncam2, Ncstn, Nebl, Nedd9, Nfx1, Niban1, Myc, Nol6, Nox4, Npc1l1, Nphp3, Nrg1, Ntn4, Nup205, Nup210, Olah, Olfm2, Osbpl3, P2rx4,
Pard3b, Pcsk4, Pdgfa, Pdgfb, Pdlim7, Pgap6, Phf21b, Pi4ka, Pi4kb, Pik3cb, Pla2g6, Plin3, Plxnd1, Podn, Ppp1r3g, Prg4, Prkar2b, Prpf19, Prss16, Prss8, Ptch2, Ptges, Pxylp1, Rab20, Rab44,
Rarres1, Rasgrp1, Rassf1, Rbck1, Rec8, Relb, Rgs3, Ric8a, Rims2, Rlf, Rtkn, Rusf1, Sack1h, Scgb1c1, Scn5a, Sel1l3, Sertm1, Sgpl1, Sh2b3, Sh3bp2, Sh3d19, Sidt1, Sirpa, Slc15a5, Slc17a8,
Slc23a2, Slc38a7, Slc41a1, Slc49a3, Slc52a2, Slc6a8, Slc6a9, Smarca2, Smpd2, Smpd3, Snapin, Socs7, Spata24, Specc1l, Spire2, Sptan1, Sptbn1, Sptbn2, Src, Add1, Ssc4d, Susd6, Syt14, Tagln2, Tbc1d21,
Tbrg1, Tc2n, Polk, Tex36, Tfcp2l1, Tgfbr2, Them5, Tie1, Tle3, Tlr1, Tlr2, Tmc7, Tmeff2, Tmem184b, Tmem271rt, Tmem63b, Tmem71, Tmigd1, Tmprss4, Tmprss7, Tnfrsf12a, Tnfrsf8, Topaz1, Tor1b, Tpm1,
Tpmt, Tpp1, Treh, Trim47, Trip4, Tsku, Ttc39a, Ttc39c, Uap1l1, Ube4b, Ugdh, Usp20, Vcl, Vim, Blm, Vwc2l, Whamm, Xirp1, Zfp608, Zfp687, Zfyve26, ZNF35, Znrf1, Zpbp, Zscan2

Down-regulated or lower (222):
A1bg, Abcd2, Acss3, Afp, Ago2, Ahctf1, Ahsa1, Akap1, Amigo1, Amt, Ang, Ankrd10, Ankrd13c, Ankrd53, Appl1, Arhgap29, Arhgef37, Arrdc4, Atg16l1, Avpr1a, B3glct, Bag2, Bcas2, Bco1, Bhmt,
Bltp3b, Bmper, Cacnb4, Caprin2, Cars1, Ccnl1, Cd160, Cebpz, Cercam, Cfap97, Chd1, Chordc1, Col13a1, Commd6, Cpox, Crlf3, Cstf3, Cth, Ctsc, Ddx3x, Dennd11, Derpc, Dexi, Dhrs1, Dnai1,
Dnm1l, Dus4l, Edem1, Ehbp1, Elavl1, Enho, Ercc5, Esr1, Evc2, Fam89a, Farp1, Fermt2, Fgl1, Fip1l1, Fkbp4, Fkbp5, Fmo3, Foxp1, G0s2, Gemin2, Glud1, Glul, Gnmt, Gnpda1, Got1,
Gpr135, Greb1l, Grik3, Gucy1a1, Hacl1, Hal, Hao2, Hapln4, Hbs1l, Hccs, Hcfc2, Heatr3, Helz, Hhip, Hnrnpc, Homer2, Hpd, Hsf2, Il6ra, Insyn2a, Irak1bp1, Jade3, Kansl1l, Kcnrg, Kin,
Klhl31, Klhl7, Kremen2, Lgr5, Lhpp, Lifr, Lman2l, Lnx1, Lrat, Lratd2, Luc7l3, Gck, Megf11, Mgme1, Mief1, Mindy4b-ps, Mmaa, Mphosph8, Mroh9, Mrpl18, Mtus1, Ncbp2, Ncmap, Ndrg2, Neb,
Nim1k, Nipal1, Nit2, Nkain2, Nnmt, Nop16, Notum, Nr1i3, Nudt16l1, Nudt5, Oat, Olfm1, Onecut2, Otud4, P2ry4, P4ha1, Pank2, Pcdh19, Pcp4l1, Pdha2, Piga, Pik3r1, Plaat3, Plekhb2, Plxnb1,
Ppm1k, Ppp1r3c, Prelid3b, Prlr, Pus10, Pygo1, Rab27a, Rab40b, Rfx4, Rhot1, Rlbp1, Rmdn2, Rnase4, Rnf225, Rsbn1, Rsrc2, Scoc, Sdr9c7, Septin3, Sfpq, Sgsm1, Shld2, SIAH1, Slc12a2, Slc16a4,
Slc16a5, Slc1a2, Slc25a15, Slc2a13, Slf1, Smad5, Sp7, Spdef, Sptb, Srrm4, Stambpl1, Stip1, Stk17b, Stmp1, Sybu, Syde2, Syt11, Taf11, Tcf21, Tent5a, Tent5c, Tfcp2, Tfdp2, Tial1, Tmem50b,
Togaram2, Tra2b, Trim13, Tug1, Ube2e2, Ube2v2, Ublcp1, Ubqln4, Uhrf2, Usp37, Wdr75, Wdr82, Wdr86, Wnt2, Wsb1, Zap70, Zbtb11, Zbtb18, Zfand6, Zg16, ZNF292, ZNF397
